Organism: Homo sapiens
Source: CM4AI KOLF21J CRISPRi Gene Perturbation Atlas, Harmonizome

Up-regulated genes (247):
DCAF12L1, TMEM213, UBE2E2, ADRA2A, BTNL3, TMEM9, H1-5, SP100, OLAH, MYBPHL, C7orf57, GPR34, SMIM41, SLC32A1, VSIR, WNT16, DLGAP1, CHRNA10, ASCL2, DYNAP, FAM163A, MAB21L3, CASQ2, TUBA3D, CTSV,
GOLGA6L1, AZGP1, OR8D4, HSCB, ZNF623, GRIFIN, CLPP, UBQLNL, GIMAP4, H2BC26, RASA4, PLRG1, KCNU1, PMCH, PCYT2, PTH1R, EDAR, DUOX1, LRCOL1, NOXRED1, PSCA, GTPBP10, ABCC9, MEIG1, ITSN1,
RFPL3, RAMP1, ATP6AP2, C16orf86, OR5B3, MRO, ZNF483, MYEOV, CPO, C1orf146, FKBP1C, TRIM55, ACSM5, OR8H1, MAP3K19, S100A14, IL21R, CACHD1, TBX15, NDRG1, SOST, POTEI, LRRC10B, RASSF6, DNAH12,
PCDHGA3, CFAP74, ZAR1L, TMOD4, CAVIN1, TRMT10A, GPAA1, CMPK2, PNLDC1, COXFA4L3, MS4A5, JARID2, ZMYND10, PEX26, ADCY4, DMTN, ZNF48, MUC2, F11, ACSM1, TP53BP1, ICAM2, TMT1B, KLHL41, SCIN,
OVGP1, FAM177B, GOLGA6C, BTBD18, MPZL3, ZNF492, PCDHB4, KCNF1, SYTL5, LRIT3, FXYD3, H2BW2, CYP27A1, DLX2, C1QTNF1, STARD6, ACP4, DRC1, ADAMTSL2, SACK1A, ERAP2, MEAF6, TRIM58, NNMT, CRYBA1,
CCDC14, GALC, SPATS1, GYS2, ARL5C, EGFLAM, HLX, HNF1B, OR52A5, CATSPERE, RBP1, PAQR6, FZD1, KLLN, GFRAL, NTN5, NANP, PODNL1, TMEM108, MRPS15, COL19A1, CDH22, PROZ, PDZD4, TDRD10,
ITGBL1, CTTNBP2, HORMAD1, PTPN4, TEX55, NPIPB9, LST1, TUBB1, SERPINB8, BSX, CD68, CIMAP2, CLDN1, PAX6, CLDN22, UBE2QL1, OPRL1, HOXB1, SPINT3, ASB2, GLOD5, MAP2K4, TMEM150A, GCM2, ZIK1,
EGR2, NLGN4X, FLT1, FAM131C, PLBD2, PLA1A, NLRP9, SCG2, UGT2B7, FBXL8, IZUMO3, SSTR1, HES2, COX7A1, CSMD2, CYP1A1, ACKR3, PTGER4, HCRTR1, SYCP2, RSPH10B, GPX5, ACOT12, AWAT1, SPEGNB,
NR1H4, ARHGDIB, STAB2, PRSS2, NUTM2D, EXOC1L, NEU1, CARD16, BANF2, ARSF, GPA33, VMO1, IGFBP6, GLYATL1B, HABP2, TMEM91, ATP13A5, GNGT2, TSLP, APOBEC3A, CTSS, SLC38A3, ZCCHC10, C8G, IRX5,
TMEM150C, ROBO1, GIPC3, EPOP, GIMAP2, OR4D9, OR1L4, MFAP4, RS1, TMEM191B, NRGN, CBL, MT1F, CD1D, FGFR1OP2, PADI4, HLF, ITGB3, SSR1, GABRR1, PRSS33, DLK2

Silenced gene: KIRREL1
